Set: Mouse cochlea 15 weeks vs 45 weeks GSE35234 aging:164
Species: Mus musculus
Database: Enrichr library Aging Perturbations from GEO
Study: GSE35234
Set type: genes differentially expressed between older and younger samples
Resource: http://www.ncbi.nlm.nih.gov/geo/

Up-regulated or higher (349):
1110038B12Rik, 1810009A15Rik, 1810044D09Rik, 2010320M18Rik, 2310002L09Rik, 2310009B15Rik, 2310011J03Rik, 2410006H16Rik, A730063M14Rik, A930005H10Rik, Loricrin, Abhd11, Actc1, Acy3, Prg3, Ak1, Akt1s1, Alg1, Alkbh6, Ankrd1, Ankrd23, Ap2a1, Apba3, Aplp1, Arf5,
Arhgdig, Atp5f1e, Avpi1, B9d1, Bacc1, Bad, Bbln, Bglap, Bloc1s1, Bod1, Bola2, Bola3, Bpifa2, Bpifb1, Bpifb2, Bricd5, C1qtnf4, Ca11, Ca14, Cabp2, Calml4, Cbln4, Ccdc12, Ccdc124, Ccl12,
Ccl21a, CCL21C, Ccl27a, Cd164l2, Cd209f, Cd99, Cenpv, Cerox1, Cga, Chia1, Chkb, Chst2, Ciao2b, Cib2, Cib3, Cimap1d, Ckm, Ckmt2, Clec2l, Clmb, Cmtm5, Coa6, Commd6, Commd9, Coprs,
Cox14, Cox19, Cox20, Cox4i2, Cox6a2, Cox7a1, Cox7b, Cox8b, Crct1, Cryab, Cryba2, Cryba4, Crygn, Cst5, Cyc1, Cyp4b1-ps2, Cytl1, D8Ertd738e, Dancr, Dapl1, Dbndd1, Dcpp1, Dcpp2, Dcpp3, Ddt,
Defb25, Defb6, Dennd6b, Dlk1, Dmbt1, Dnajc15, Dnlz, Dpm3, Dtd1, Ecrg4, Enho, Eno3, Erich2, Erln, Exosc5, Fam229b, Fam240b, Fbxl15, Flywch2, Fxyd2, Fxyd3, Gemin7, Get3, Gfap, Ggact,
Gh, Gm14964, Gngt2, Gpx2, Gsta4, Gstm5, Gstt1, Gtpbp6, H4c11, Hdhd3, Hint3, Hmg20b, Hras, Hsbp1l1, Hsf4, Hspb2, Hspb3, Hspbp1, Hspe1, Ifitm5, Igfbp2, Igfbp6, Ighg1, Ino80b, Irf7,
Izumo4, Josd2, Kash5, Klc2, Klk1b26, Klk6, Krt10, Krt14, Krt17, Krtcap3, Krtdap, Lage3, Lefty1, Lemd1, Lgals1, Lgals7, Lipf, Tbx1, LOC100041504, Lockd, Lrrc51, Lypd2, Lyz1, Macrod1, Map1lc3a,
Mb, Mea1, Metrn, Mettl22, Mettl26, Micos13, Miip, Mlana, Mog, Morn2, Mpnd, Mpv17l2, Mrpl27, Mrpl40, Mrpl53, Mrpl54, Mrpl58, Mrps16, Mrps18a, Mrps21, Mrps28, Mrps6, Pip, Mt3, Mtln,
Mup2, Mup6, Mustn1, Mvb12b, Mydgf, Myl1, Myl10, Mylpf, Myoz1, Ndufa2, Ndufa3, Ndufa7, Ndufaf5, Ndufb4, Ndufb7, Ndufb9, Ndufc1, Nicol1, Nkiras2, Nme3, Ntsr2, Nudt8, Ocm, Olig1, Opalin,
Mia, Oxld1, Pcbd2, Pcgf1, Pcsk1n, Pdlim2, Pet100, Pgam2, Phpt1, Pigyl, Pisd-ps2, Plac9, Plekhj1, Pmf1, Pnck, Pold4, Rbp4, Polr2j, Pop5, Ppdpf, Ppp1r11, Ppp1r14a, Ppp1r27, Ppp1r35, Prl,
Prss53, Prxl2b, Ptms, Ramp1, Rangrf, Reg3g, Rgs11, Rhoc, Cck, Rnd2, Rnu6, Rpl3l, Rpp25, Rps15, Rrp9, Rtn2, Rundc3a, Sbpl, Scand1, Sdhaf1, Selenow, Serp2, Slc17a7, Slc25a10, Mup1,
Slc25a33, Slc25a39, Sln, Smarcd3, Smco4, Smim12, Smr3a, Smyd2, Sncb, Snf8, Snhg10, Snhg18, Snorc, Snrnp27, Spire2, Spmip6, Ssna1, Sst, Stmn3, Syne4, Tagln3, Tcap, Tdrd12, Ten1, Tesc,
Tff2, Thap7, Timm10b, Tle5, Tmem121, Tmem125, Tmem141, Tmem160, Tmem218, Tmem223, Tmem242, Tmem259, Tmem38a, Tmod4, Tmsb10, Tnnc2, Tnni2, Tnnt3, Tomm6, Tomm7, Trappc6a, Triap1, Tsacc, Tshb, Tst,
Ttc9b, Ttr, Tyrobp, U2af1l4, Uba6, Ube2m, Ubl4a, Upk3bl, Vegfb, Vkorc1, Vmo1, Wbp1, Wfdc12, Wfdc18, Wscd1, Xist, Yif1a, Zfp707, Zfp771, Zfpl1, Zmat5, Zmynd12, Znhit1, Zswim7

Down-regulated or lower (250):
2210419D22Rik, 2310007O11Rik, 3830612M24, 4930518I15Rik, 5430406J06Rik, 5430440L12Rik, 6430548M08Rik, 9130223C08Rik, A730054J21Rik, Aatk, Acss1, Actg2, Actn1, Ago2, Ahdc1, Akap11, Alcam, Amotl1, Ap1b1, Apol11b, Appbp2, Arhgap32, Arhgef11, Arid3a, Atp1a1,
Atp1b3, Atp6ap1, Atp6v1a, Atxn1, B230219D22Rik, BC005537, Bean1, Bicral, Bmal1, Bpnt2, Btnl10, C3, C530036F05Rik, C730026J16, Cartpt, Cd47, Cd93, Cdh1, Cdk6, Chp2, Cidea, Cntn1, Col1a2, Copb2, Copg2os2,
Crkl, D030029J20Rik, D030063E12, D16Ertd472e, Dag1, Dcaf6, Dck, Ddx3y, Ddx6, Dek, Dgkd, Dnajc5, Dpysl3, E2f2, Eeig1, Eeig2, Efnb1, Eif2s3y, Eif4ebp2, Elavl2, Elf1, Emp2, Emsy, Enpp4, Esm1,
F13a1, F2r, Fam117a, Fam168b, Fam78a, Fbxo41, Fem1b, Fgl2, Flrt1, Flt1, Fstl1, G3bp2, Galnt1, Gas2l3, Glg1, Gm15834, Gna13, Gpd2, Grina, Gsk3b, Hectd1, Hnrnpm, Hook3, Hoxb5, Igfbp5,
Igip, Igsf3, Inhba, Ipo8, Irf2, Irs2, Itga2, Itpk1, Itpr1, Itpripl2, Kctd12, Kdm6b, Kdm7a, Kif21a, Klf7, Klhl3, Kmt2a, Laptm5, Lipa, Lox, Lrp10, Ltf, Mafg, Man2a1, Map3k1,
Marf1, Mbd5, Mfap3, Mier3, Mmp14, Mmp9, Mrc1, Msh6, Myo1g, Nav1, Nhlrc2, Nhsl2, Notch1, Nrip1, Nrip3, Nup210, P2ry1, Pappa, Parm1, Pbrm1, Pcp2, Pcyt1a, Pdpk1, Phactr4, Pik3cg,
Pirt, Pitpnc1, Plekha2, Plk1, Pnma2, Polr1f, Pom121, Pou2af1, Ppargc1b, Ppp4r3b, Prkcb, Ptpn1, Ptprb, Pum2, Purb, Tns1, Rab6b, Rab8b, Rad21, Rbm33, Rcor1, Reep3, Rep15, Retreg1, Rgs4,
Rgs5, Rims3, Rin3, Rlim, Ro60, Rpn2, Sbk1, Scamp1, Scd1, Scn10a, Scn11a, Sema4a, Serinc3, Serpina3n, Setd1b, Sgpp1, Slc13a4, Slc2a3, Slc4a1, Slc9a1, Slc9a7, Snx27, Snx30, Sorl1, Spop,
Sppl2a, Spred1, Stard4, Stat3, Stk4, Stt3a, Supt16, Surf4, Synm, Syt1, Syvn1, Tab2, Taok1, Tap2, Tbc1d20, Tbcel, Tek, Tet1, Tgfb2, Thbd, Thbs1, Tiam1, Tmed8, Tmem200b, Tmem263,
Tmx4, Tnfrsf11a, Tnks2, Tnrc6c, Tor1b, Trim56, Trp53inp1, Trps1, Trrap, Tshz1, Ube2o, Ucp1, Vat1l, Vpreb1a, Wasf2, Wipf2, Yod1, Zbtb20, Zc3h18, Zdhhc21, Zdhhc9, Zfhx3, Zfp148, Zfp292, Zfp871
